# Genes Down-Regulated In HD Markers In Rat TRE Cells GSE12481

Organism: Mus musculus
Source: Enrichr library HDSigDB Mouse 2021
Set type: gene signatures collected for Huntington's disease research
Resource: https://www.hdinhd.org/

Genes (16):
Cyp26b1 Gng2 Hpse Igf1 Lamb1 Msi2 Nell1 Neto2 Npy Nxph1 Opn3 Pdyn Sertm1 Setd5 Snx7 Sst

Study: GSE12481
